LJP006 BT20 24H-BI-2536-1.11
Homo sapiens, Enrichr library LINCS L1000 Chem Pert

Set type: genes differentially expressed after treatment with a drug or compound
Resource: https://clue.io/

Up-regulated or higher (92):
- WASF3 (WASP family member 3)
- SLC6A8 (solute carrier family 6 member 8)
- CCDC85B (coiled-coil domain containing 85B)
- SPTLC2 (serine palmitoyltransferase long chain base subunit 2)
- H3C10 (H3 clustered histone 10)
- TBL1X (transducin beta like 1 X-linked)
- SFTPC (surfactant protein C)
- SELENOP (selenoprotein P)
- CALM1 (calmodulin 1)
- H2BC4 (H2B clustered histone 4)
- AGT (angiotensinogen)
- CXCL13 (C-X-C motif chemokine ligand 13)
- COL2A1 (collagen type II alpha 1 chain)
- ENPP2 (ectonucleotide pyrophosphatase/phosphodiesterase 2)
- TNPO3 (transportin 3)
- AKR7A2 (aldo-keto reductase family 7 member A2)
- CADM1 (cell adhesion molecule 1)
- BRD2 (bromodomain containing 2)
- MKNK1 (MAPK interacting serine/threonine kinase 1)
- ATP1B1 (ATPase Na+/K+ transporting subunit beta 1)
- DDX3Y (DEAD-box helicase 3 Y-linked)
- NUSAP1 (nucleolar and spindle associated protein 1)
- H1-2 (H1.2 linker histone, cluster member)
- H2BC12 (H2B clustered histone 12)
- ITGA6 (integrin subunit alpha 6)
- HLA-DQA1 (major histocompatibility complex, class II, DQ alpha 1)
- EFNB2 (ephrin B2)
- FYN (FYN proto-oncogene, Src family tyrosine kinase)
- H2AX (H2A.X variant histone)
- HPCAL1 (hippocalcin like 1)
- CDKN1A (cyclin dependent kinase inhibitor 1A)
- GRB10 (growth factor receptor bound protein 10)
- AHCYL2 (adenosylhomocysteinase like 2)
- ETV5 (ETS variant transcription factor 5)
- NEFL (neurofilament light chain)
- IFI6 (interferon alpha inducible protein 6)
- TRIB2 (tribbles pseudokinase 2)
- NRGN (neurogranin)
- MYO1B (myosin IB)
- CX3CR1 (C-X3-C motif chemokine receptor 1)
- ODC1 (ornithine decarboxylase 1)
- BTG1 (BTG anti-proliferation factor 1)
- H2BC7 (H2B clustered histone 7)
- GSTA4 (glutathione S-transferase alpha 4)
- NCAM1 (neural cell adhesion molecule 1)
- SMCO4 (single-pass membrane protein with coiled-coil domains 4)
- EIF1AY (eukaryotic translation initiation factor 1A Y-linked)
- JUN (Jun proto-oncogene, AP-1 transcription factor subunit)
- SERPINI1 (serpin family I member 1)
- SLC25A4 (solute carrier family 25 member 4)
- MAPRE2 (microtubule associated protein RP/EB family member 2)
- PAGE4 (PAGE family member 4)
- CHI3L2 (chitinase 3 like 2)
- H2BC5 (H2B clustered histone 5)
- TUBB2A (tubulin beta 2A class IIa)
- PRAF2 (PRA1 domain family member 2)
- TIAM1 (TIAM Rac1 associated GEF 1)
- DSP (desmoplakin)
- BEX1 (brain expressed X-linked 1)
- CALD1 (caldesmon 1)
- PRUNE2 (prune homolog 2 with BCH domain)
- NFE2L1 (NFE2 like bZIP transcription factor 1)
- EAPP (E2F associated phosphoprotein)
- CEMIP2 (cell migration inducing hyaluronidase 2)
- FUCA1 (alpha-L-fucosidase 1)
- PAPSS1 (3'-phosphoadenosine 5'-phosphosulfate synthase 1)
- CREG1 (cellular repressor of E1A stimulated genes 1)
- SPTSSA (serine palmitoyltransferase small subunit A)
- CHST1 (carbohydrate sulfotransferase 1)
- CDC42BPA (CDC42 binding protein kinase alpha)
- H2BC21 (H2B clustered histone 21)
- PRAME (PRAME nuclear receptor transcriptional regulator)
- ENO2 (enolase 2)
- DDC (dopa decarboxylase)
- KLF4 (KLF transcription factor 4)
- RHOB (ras homolog family member B)
- STXBP1 (syntaxin binding protein 1)
- WSB1 (WD repeat and SOCS box containing 1)
- EIF4G3 (eukaryotic translation initiation factor 4 gamma 3)
- TUBA1A (tubulin alpha 1a)
- SULF1 (sulfatase 1)
- IGFBP2 (insulin like growth factor binding protein 2)
- RCAN1 (regulator of calcineurin 1)
- RPS4Y1 (ribosomal protein S4 Y-linked 1)
- RGS4 (regulator of G protein signaling 4)
- CACNA2D2 (calcium voltage-gated channel auxiliary subunit alpha2delta 2)
- STX12 (syntaxin 12)
- H2AC6 (H2A clustered histone 6)
- GAS2L1 (growth arrest specific 2 like 1)
- H2BC12L (H2B clustered histone 12 like)
- RNASE6 (ribonuclease A family member 6)
- CEMIP (cell migration inducing hyaluronidase 1)

Down-regulated or lower (109):
CLEC2B, FBP1, PERP, CRISP3, SGCE, SEMA3C, PIP, CTSS, SLPI, TRIM14, PFKFB3, BST2, PRKCD, TLE2, ATF1, ASPH, RAB25, ITM2A, SORBS3, COL4A2, MDK, VIM, TLCD3A, S100A2, TSKU,
APOD, S100A11, KYNU, KRT19, SLC11A2, S100P, AMIGO2, ZMYND8, LXN, SPINT1, TACSTD2, PLAAT4, LGALS3BP, CDK2, NQO1, PPL, AQP3, AKR1C2, ELF3, TSPAN4, CTSC, UGT2B28, LOC100505650, IGFBP5, ZNF217,
SFRP1, STXBP2, PLAAT3, NFIB, AKR1C1, TFPI2, JADE2, EEF1AKMT3, PLAGL1, LGALS1, RHOBTB3, TM4SF1, FXYD5, STAT6, AKR1C3, TNS3, SVEP1, PSMB8, CASP4, MAPK13, SERPINE1, RARRES1, CD44, INAVA, KMO,
ALDH1A3, SLC43A3, NIBAN1, PLPP2, PSCA, HSD17B2, FBLN1, TFAP2C, FN1, PPP1R14B, C1S, VGLL1, CILP, CST6, ANXA1, ELF4, MYOF, LY6E, PFKP, ATF5, CDK4, ANXA3, PDGFRL, DTX4, TUSC3,
BHLHE41, RBPMS, HOPX, MUC16, PROM1, IL27RA, FCHO1, WNT5A, CBR3
